# BA-30-VU53_1uM

Organism: Homo sapiens
Source: Harmonizome dataset NIBR DRUG-seq U2OS MoA Box Gene Expression Profiles
Set type: drug perturbation
Association: gene-drug perturbation associations by differential expression of gene following drug perturbation
Measurement: gene expression by RNA-seq

Dose=1uM (Novartis)

Increased expression (1):
- VAPA (VAMP associated protein A)

Decreased expression (2):
MEX3D, PANK3
